CPC011 VCAP 24H-tranilast wfm1.4-10.0
Homo sapiens, Enrichr library LINCS L1000 Chem Pert

Set type: genes differentially expressed after treatment with a drug or compound
Resource: https://clue.io/

Up-regulated or higher (28):
ALG12, ARHGAP33, ARIH1, ATF4, B4GALT1, BSPRY, C1orf35, CDK10, CLEC7A, CPS1-IT1, CYP2A7, DMWD, EIF5A, EPOR, EVA1B, PROS1, TOP2A, TSPAN6, ZNF821, ZNF862, ZNF93, ZNHIT1, ZPBP, ZRSR2, ZSCAN12,
ZSCAN16, ZYX, ZZEF1

Down-regulated or lower (35):
- CDKN2D (cyclin dependent kinase inhibitor 2D)
- CALU (calumenin)
- NOX5 (NADPH oxidase 5)
- APMAP (adipocyte plasma membrane associated protein)
- AKT1 (AKT serine/threonine kinase 1)
- RELB (RELB proto-oncogene, NF-kB subunit)
- SMYD3 (SET and MYND domain containing 3)
- SRC (SRC proto-oncogene, non-receptor tyrosine kinase)
- TCFL5 (transcription factor like 5)
- IL17RC (interleukin 17 receptor C)
- FEZ2 (fasciculation and elongation protein zeta 2)
- SLC27A3 (solute carrier family 27 member 3)
- SLC38A7 (solute carrier family 38 member 7)
- PLSCR2 (phospholipid scramblase 2)
- CXCR5 (C-X-C motif chemokine receptor 5)
- NENF (neudesin neurotrophic factor)
- CRKL (CRK like proto-oncogene, adaptor protein)
- BNIP3 (BCL2 interacting protein 3)
- HMOX1 (heme oxygenase 1)
- ITM2B (integral membrane protein 2B)
- ACSF2 (acyl-CoA synthetase family member 2)
- PLXDC1 (plexin domain containing 1)
- BTF3P11 (basic transcription factor 3 pseudogene 11)
- SLC29A1 (solute carrier family 29 member 1 (Augustine blood group))
- NTRK2 (neurotrophic receptor tyrosine kinase 2)
- PODXL (podocalyxin like)
- SPPL2B (signal peptide peptidase like 2B)
- CUL9 (cullin 9)
- FAM120A (family with sequence similarity 120 member A)
- NOX4 (NADPH oxidase 4)
- HLA-DRA (major histocompatibility complex, class II, DR alpha)
- SOD2 (superoxide dismutase 2)
- ATXN1 (ataxin 1)
- PPP1R14B (protein phosphatase 1 regulatory inhibitor subunit 14B)
- GNAI3 (G protein subunit alpha i3)
